CPC002 PC3 6H-mg-132-10.0
Homo sapiens, Enrichr library LINCS L1000 Chem Pert

Set type: genes differentially expressed after treatment with a drug or compound
Resource: https://clue.io/

Up-regulated or higher (65):
- HNF4G (hepatocyte nuclear factor 4 gamma)
- CCND1 (cyclin D1)
- POLD4 (DNA polymerase delta 4, accessory subunit)
- ADH5 (alcohol dehydrogenase 5 (class III), chi polypeptide)
- UBE2C (ubiquitin conjugating enzyme E2 C)
- BTD (biotinidase)
- ESR1 (estrogen receptor 1)
- ATP2A3 (ATPase sarcoplasmic/endoplasmic reticulum Ca2+ transporting 3)
- HCG4B (HLA complex group 4B)
- HSP90B1 (heat shock protein 90 beta family member 1)
- VWA7 (von Willebrand factor A domain containing 7)
- HFE (homeostatic iron regulator)
- C2orf42 (chromosome 2 open reading frame 42)
- GALNT11 (polypeptide N-acetylgalactosaminyltransferase 11)
- KLHL21 (kelch like family member 21)
- GRID2 (glutamate ionotropic receptor delta type subunit 2)
- C2CD2L (C2CD2 like)
- MELK (maternal embryonic leucine zipper kinase)
- CCDC59 (coiled-coil domain containing 59)
- BBX (BBX high mobility group box domain containing)
- EML3 (EMAP like 3)
- C11orf71 (chromosome 11 open reading frame 71)
- ANKRA2 (ankyrin repeat family A member 2)
- AP2S1 (adaptor related protein complex 2 subunit sigma 1)
- REG1CP (regenerating family member 1 gamma, pseudogene)
- ATG4B (autophagy related 4B cysteine peptidase)
- UBE3B (ubiquitin protein ligase E3B)
- AMZ2 (archaelysin family metallopeptidase 2)
- BSPRY (B-box and SPRY domain containing)
- AURKA (aurora kinase A)
- AGO2 (argonaute RISC catalytic component 2)
- ZNF586 (zinc finger protein 586)
- COPZ2 (coat protein complex I subunit zeta 2)
- NUP62 (nucleoporin 62)
- DICER1 (dicer 1, ribonuclease III)
- CENPC (centromere protein C)
- RITA1 (RBPJ interacting and tubulin associated 1)
- PHGDH (phosphoglycerate dehydrogenase)
- FOXC2 (forkhead box C2)
- TMEM97 (transmembrane protein 97)
- DSG2 (desmoglein 2)
- STIMATE (STIM activating enhancer)
- CIAO3 (cytosolic iron-sulfur assembly component 3)
- CNTN1 (contactin 1)
- CALM3 (calmodulin 3)
- MAN2B1 (mannosidase alpha class 2B member 1)
- C5 (complement C5)
- PTK2B (protein tyrosine kinase 2 beta)
- ERLIN1 (ER lipid raft associated 1)
- CD59 (CD59 molecule (CD59 blood group))
- CILP (cartilage intermediate layer protein)
- CACNA1B (calcium voltage-gated channel subunit alpha1 B)
- PRCP (prolylcarboxypeptidase)
- HSPH1 (heat shock protein family H (Hsp110) member 1)
- NREP (neuronal regeneration related protein)
- FNBP1 (formin binding protein 1)
- CDHR1 (cadherin related family member 1)
- ASRGL1 (asparaginase and isoaspartyl peptidase 1)
- ERG (ETS transcription factor ERG)
- ZBTB3 (zinc finger and BTB domain containing 3)
- C6orf47 (chromosome 6 open reading frame 47)
- APOE (apolipoprotein E)
- POLG2 (DNA polymerase gamma 2, accessory subunit)
- IGHM (immunoglobulin heavy constant mu)
- CDR2L (cerebellar degeneration related protein 2 like)

Down-regulated or lower (50):
API5, ZYX, HTR3A, SH3BP5, CA14, TLE6, ABHD6, ZNF79, ZP2, GUF1, ZSCAN12, BBIP1, ZNF787, USP6NL, POLR1HASP, ZNHIT3, ZNF93, APIP, ZNF783, CD7, GRIK3, KDM4B, ZNF84, BNIP3L, CROCCP3,
ZSCAN16, ASMT, BAD, ZNHIT2, ATP2B3, ACAA2, ACSBG1, KRT85, ALG12, ZNHIT6, ZPBP, ZNF839, IL1R1, ZNF83, EI24, GABRP, PCM1, ZNHIT1, ZZEF1, ARHGEF4, ZNRF4, AKT3, ZRSR2, IREB2, ARHGDIB
